Gene set: CPNE3
Species: Homo sapiens
Database: Harmonizome dataset LINCS L1000 CMAP CRISPR Knockout Consensus Signatures
Description: copine III. Calcium-dependent membrane-binding proteins may regulate molecular events at the interface of the cell membrane and cytoplasm. This gene encodes a protein which contains two type II C2 domains in the amino-terminus and an A domain-like sequence in the carboxy-terminus. The A domain mediates interactions between integrins and extracellular ligands. [provided by RefSeq, Aug 2008] (NCBI Entrez Gene Database, 8895)
Link: https://ncbi.nlm.nih.gov/gene/8895
Set type: gene perturbation
Association: gene-gene associations by differential expression of gene A following perturbation of gene B
Measurement: gene expression by L1000 assay

Increased expression (250):
AKR1C3, HNMT, CHN2, DPYD, SERPINE2, BAMBI, LGALS1, ASRGL1, CEL, RNASE1, NR2F1, CCP110, CADPS2, APLP2, DKK1, SKP2, GALNT6, ACTA2, GCA, NRGN, PCSK6, PRKAR2B, WNT5A, SMYD2, TFPI,
GDE1, TNFSF10, FGFR3, IL1R1, MS4A4A, CCR1, TSPAN7, COPS7A, CASP2, PPARG, FAIM, THYN1, PCNA, ACSL5, F13A1, MYH11, DAB2, CFH, TM4SF1, TUBA1A, C1orf115, COMMD8, PSMD10, HADHA, SLC5A6,
CES1, PAPSS1, AKR1C1, KCNJ2, DRAM1, LHFPL6, TCEAL1, SFTPC, CLEC7A, IFIT1, LMO2, RASSF2, FEZ1, C4BPA, OLFM1, SLC4A4, FSD1, CPA3, SLC47A1, KRT23, CBX1, GUCY2C, MPZL2, ADO, ABHD6,
PAQR4, GSDME, RESF1, SPA17, S100A8, RMI1, SLC1A3, TPGS2, CEP170, TPBG, HSD17B6, BHLHE41, GATM, AASDHPPT, MYOF, GPR37, HS3ST2, CD209, CASP10, ARID4A, HOPX, HLTF, DPY19L1, CFI, RHOBTB1,
GPM6A, NDP, SRGN, KRT17, GRB7, LRIF1, CDCA4, ST18, A2M, WFDC1, PRKAR1A, NUDCD3, SKAP2, RGL1, SCD, GIMAP4, KCNN4, LAMP3, CSRP3, MDFIC, AKR1C2, ENG, AQP4, SERPINA1, PGD,
RNASE6, ABHD10, GLT8D1, SH3GL3, PRPS2, LYZ, YWHAH, CRIP2, CCDC92, DHRS9, GNS, COLEC11, METAP1, F2R, EVI2A, SMARCA2, HAUS4, GNAQ, PRR5L, PRSS21, VWF, ACTB, RPA3, SORL1, ERLIN1,
PLIN3, IFI44L, CHST1, PON2, STT3A, ACSL4, RTN3, TACC1, NCF2, CPVL, COL3A1, CADM1, CBR4, LYVE1, TMSB15A, KIF14, ERAP2, SLC22A4, SIRPA, HPF1, MAP2K6, SUPV3L1, IGSF6, RECQL, DENND2D,
SFTPA2, PDGFRA, TP53I3, PLTP, YWHAB, DMXL2, ANXA1, NDNF, LMNB1, MTMR4, ZDHHC6, ACP6, SLCO3A1, WDR7, MSH2, PRKACB, TUBB6, MAP1A, RAI14, JPT1, HOXB7, SOX9, HSD11B1, DPYSL3, FCGR2B,
ENC1, ACAT2, MCTP1, IFT27, RARRES1, ZNF589, DAP, GIMAP6, DCUN1D4, AK4, ARHGEF3, CDK19, COMT, IDH2, COQ9, UBE4A, TPPP3, CDKN2C, THBS1, ASPH, TMT1A, SLC35A5, DMBT1, TST, ACAD8,
CERK, TSPAN3, PDGFD, NPTX1, IL10RB, TPSAB1, CNR1, BCAT1, DAPK1, EDN3, CDC42EP3, ACE2, SLC20A1, PRIM1, AMACR, OXA1L, COX15, GALNT7, NUDT21, TTLL1, CETN2, RBBP4, CASP8, PDGFA, LY96

Decreased expression (249):
S100P, HSPA1A, CPNE3, CRYAB, DSP, JMJD6, GCH1, LTF, MAGEA3, CA2, HSPB1, NR4A2, CA12, EGR1, MT1X, CCL20, CNPY3, MT1G, SLC38A1, KRT14, HSPB8, TFF1, GPX3, STK10, MAGEA12,
ZNF331, SLC19A2, TPD52L1, CXCL2, TAC1, MT1H, PGGHG, TCN1, BMP2, GULP1, QPCT, NR4A1, XIC, CXCL3, VEGFA, CXCL8, TSPYL5, LCN2, GRB14, HMOX1, ADGRG6, IL6, ITM2C, DNAJB2, MAGEA1,
FGF13, ATF3, CXCL1, MAGEA4, MT1F, OFD1, ZNF395, PHLDA1, ASS1, CXCL5, HSPA4L, KDM6A, BLNK, RETREG1, CEACAM8, HBEGF, BTG2, TUBB2B, UGCG, CALCA, TACC2, CDH1, MCM2, CKS2, DDIT3,
SLIT2, ALDH2, MT1E, DEFA4, FOSL2, KCNN2, HES1, KLF2, CD55, DNAJB1, PER1, MSMB, EDNRB, FASTKD5, FGB, ZHX2, MMP8, UCP2, SPOCK2, BRD4, MAMLD1, STK26, SOCS2, CCN3, EIF2AK3,
NEBL, MAPKAPK2, SERPINB8, TUBB2A, C2CD2, REG1A, RHCG, KLHL21, INSR, ZBTB10, PTGER3, CDKN1A, CCN2, PRDX2, MIA, GADD45A, ANKRD11, ADIRF, TFPI2, BTG1, DCHS1, NAMPT, AZGP1, USP36, AGO2,
GEM, ALAS2, TP53BP2, SLC7A5, RRBP1, CD81, SALL1, SCNN1A, MICAL1, USP47, WDR45, CHD7, RNF139, WTAP, CTH, ZNF281, HAS2, TSPAN13, DUSP5, INHBA, NEAT1, EGR3, GAB2, PCP4, MATN2,
FIS1, PPT2, GP1BB, MIR22HG, RORA, PSCA, ANGPTL4, STC1, ZNF394, IRS2, MT1M, EYA1, MMP3, CSRP2, HSPA6, ZNF91, CSGALNACT1, SERPINB2, MARCHF3, CD2AP, ISG20, IER3, CRISPLD2, SYNM, CALB1,
GAREM1, AHSP, KCNJ16, MMP9, SIK1, BCL3, MAGED1, DAPK3, TIMP3, VAMP8, MT1HL1, PMAIP1, CEACAM6, ID3, SCUBE2, SERPINA3, FOXD1, GUCY1A1, GUK1, ATF7IP, AKAP9, SLC4A1, PNN, ACTA1, KLF9,
PTER, ID1, INSL3, ELANE, DES, SLC6A8, NVL, MTF2, KLF6, MEST, COL2A1, PLP1, RAB11FIP1, SEMA3B, HLX, ARMCX1, AEN, WDR26, NSMF, ZC2HC1A, DVL1, TERF1, AKAP8L, P4HA2, GAL,
RNF126, PTP4A3, CREM, ANXA3, ANGPT2, ZMYM2, CCDC59, TUBA4A, TPD52, RFC5, TCF15, GPM6B, ACTC1, TIPARP, THBS4, MFSD12, ARG1, ADGRL2, PERP, COX17, KRR1, COL16A1, CUL7, KLC1
